Organism: Homo sapiens
Source: Harmonizome dataset Tahoe Therapeutics Tahoe 100M Perturbation Atlas
Set type: drug perturbation
Association: gene-drug perturbation associations by differential expression of gene following drug perturbation
Measurement: gene expression by RNA-seq

Increased expression (100):
- HSPA8 (heat shock protein family A (Hsp70) member 8)
- HILPDA (hypoxia inducible lipid droplet associated)
- PPP2R2A (protein phosphatase 2 regulatory subunit Balpha)
- HSP90AB1 (heat shock protein 90 alpha family class B member 1)
- RPL3 (ribosomal protein L3)
- RPS2 (ribosomal protein S2)
- BNIP3L (BCL2 interacting protein 3 like)
- NUP58 (nucleoporin 58)
- NCKAP1 (NCK associated protein 1)
- ZFP36L1 (ZFP36 like 1 zinc finger CCCH-type)
- KMT2C (lysine methyltransferase 2C)
- MYO5B (myosin VB)
- EEF1G (eukaryotic translation elongation factor 1 gamma)
- SLC2A1 (solute carrier family 2 member 1)
- HIVEP2 (HIVEP zinc finger 2)
- COPA (coat protein complex I subunit alpha)
- DDIT4 (DNA damage inducible transcript 4)
- TSC22D2 (TSC22 domain family member 2)
- NPM1 (nucleophosmin 1)
- UBA6 (ubiquitin like modifier activating enzyme 6)
- MTHFD2 (methylenetetrahydrofolate dehydrogenase (NADP+ dependent) 2, methenyltetrahydrofolate cyclohydrolase)
- PSMD14 (proteasome 26S subunit, non-ATPase 14)
- NR4A1 (nuclear receptor subfamily 4 group A member 1)
- HDGF (heparin binding growth factor)
- KDM6A (lysine demethylase 6A)
- GBE1 (1,4-alpha-glucan branching enzyme 1)
- CTSB (cathepsin B)
- RSRC2 (arginine and serine rich coiled-coil 2)
- DYRK1A (dual specificity tyrosine phosphorylation regulated kinase 1A)
- USP53 (ubiquitin specific peptidase 53)
- BRD2 (bromodomain containing 2)
- HNRNPDL (heterogeneous nuclear ribonucleoprotein D like)
- PSME4 (proteasome activator subunit 4)
- SPAG9 (sperm associated antigen 9)
- EEF1A1 (eukaryotic translation elongation factor 1 alpha 1)
- CITED2 (Cbp/p300 interacting transactivator with ED-rich tail 2)
- EIF3E (eukaryotic translation initiation factor 3 subunit E)
- MYH9 (myosin heavy chain 9)
- PSAT1 (phosphoserine aminotransferase 1)
- IGFBP3 (insulin like growth factor binding protein 3)
- USP24 (ubiquitin specific peptidase 24)
- TAPBP (TAP binding protein)
- FAR1 (fatty acyl-CoA reductase 1)
- PPP1R15A (protein phosphatase 1 regulatory subunit 15A)
- JMY (junction mediating and regulatory protein, p53 cofactor)
- PSMD11 (proteasome 26S subunit, non-ATPase 11)
- PNN (pinin, desmosome associated protein)
- WAC (WW domain containing adaptor with coiled-coil)
- APLP2 (amyloid beta precursor like protein 2)
- CCNL1 (cyclin L1)
- RAB1A (RAB1A, member RAS oncogene family)
- RPS3 (ribosomal protein S3)
- TOP2B (DNA topoisomerase II beta)
- ERRFI1 (ERBB receptor feedback inhibitor 1)
- TPM3 (tropomyosin 3)
- FAM120A (family with sequence similarity 120 member A)
- GARS1 (glycyl-tRNA synthetase 1)
- ZFP36 (ZFP36 zinc finger CCCH-type)
- DSCAM (DS cell adhesion molecule)
- BIRC3 (baculoviral IAP repeat containing 3)
- HERC3 (HECT and RLD domain containing E3 ubiquitin protein ligase 3)
- UBC (ubiquitin C)
- HELZ (helicase with zinc finger)
- IRS2 (insulin receptor substrate 2)
- ECPAS (Ecm29 proteasome adaptor and scaffold)
- OGT (O-linked N-acetylglucosamine (GlcNAc) transferase)
- SETD5 (SET domain containing 5)
- RNF145 (ring finger protein 145)
- RPS3A (ribosomal protein S3A)
- DIAPH1 (diaphanous related formin 1)
- NDRG1 (N-myc downstream regulated 1)
- EIF4A2 (eukaryotic translation initiation factor 4A2)
- GPAT3 (glycerol-3-phosphate acyltransferase 3)
- P4HB (prolyl 4-hydroxylase subunit beta)
- MIDEAS (mitotic deacetylase associated SANT domain protein)
- BCLAF1 (BCL2 associated transcription factor 1)
- RANBP2 (RAN binding protein 2)
- ARRDC3 (arrestin domain containing 3)
- USP3 (ubiquitin specific peptidase 3)
- CPOX (coproporphyrinogen oxidase)
- TMF1 (TATA element modulatory factor 1)
- VEGFA (vascular endothelial growth factor A)
- TMA7 (translation machinery associated 7 homolog)
- CHD1 (chromodomain helicase DNA binding protein 1)
- ATF3 (activating transcription factor 3)
- NOS1AP (nitric oxide synthase 1 adaptor protein)
- SFTPA2 (surfactant protein A2)
- MKRN1 (makorin ring finger protein 1)
- RNASE1 (ribonuclease A family member 1, pancreatic)
- BRD4 (bromodomain containing 4)
- GRB10 (growth factor receptor bound protein 10)
- RBM39 (RNA binding motif protein 39)
- RNMT (RNA guanine-7 methyltransferase)
- YTHDC1 (YTH N6-methyladenosine RNA binding protein C1)
- MYL6 (myosin light chain 6)
- P4HA1 (prolyl 4-hydroxylase subunit alpha 1)
- PRKAR1A (protein kinase cAMP-dependent type I regulatory subunit alpha)
- SET (SET nuclear proto-oncogene)
- EWSR1 (EWS RNA binding protein 1)
- RICTOR (RPTOR independent companion of MTOR complex 2)

Decreased expression (100):
- CD36 (CD36 molecule (CD36 blood group))
- CD55 (CD55 molecule (Cromer blood group))
- IMMP2L (inner mitochondrial membrane peptidase subunit 2)
- HMGA2 (high mobility group AT-hook 2)
- RAD51B (RAD51 paralog B)
- FERMT1 (FERM domain containing kindlin 1)
- FHIT (fragile histidine triad diadenosine triphosphatase)
- OXR1 (oxidation resistance 1)
- TMSB10 (thymosin beta 10)
- RPS24 (ribosomal protein S24)
- GAPDH (glyceraldehyde-3-phosphate dehydrogenase)
- GPRC5A (G protein-coupled receptor class C group 5 member A)
- SERPINB1 (serpin family B member 1)
- EGFR (epidermal growth factor receptor)
- MTAP (methylthioadenosine phosphorylase)
- CD9 (CD9 molecule)
- SERINC5 (serine incorporator 5)
- LAMB3 (laminin subunit beta 3)
- FRAS1 (Fraser extracellular matrix complex subunit 1)
- HDAC2 (histone deacetylase 2)
- HSP90B1 (heat shock protein 90 beta family member 1)
- RBM25 (RNA binding motif protein 25)
- RPLP1 (ribosomal protein lateral stalk subunit P1)
- VCL (vinculin)
- LRP8 (LDL receptor related protein 8)
- GPHN (gephyrin)
- EXOC4 (exocyst complex component 4)
- SMYD3 (SET and MYND domain containing 3)
- YWHAZ (tyrosine 3-monooxygenase/tryptophan 5-monooxygenase activation protein zeta)
- VTI1A (vesicle transport through interaction with t-SNAREs 1A)
- NAALADL2 (N-acetylated alpha-linked acidic dipeptidase like 2)
- CUX1 (cut like homeobox 1)
- LMO7 (LIM domain 7)
- PHF14 (PHD finger protein 14)
- MBNL1 (muscleblind like splicing regulator 1)
- CCSER1 (coiled-coil serine rich protein 1)
- EHBP1 (EH domain binding protein 1)
- AOPEP (aminopeptidase O (putative))
- PTMA (prothymosin alpha)
- IER3 (immediate early response 3)
- EMP1 (epithelial membrane protein 1)
- ANXA2 (annexin A2)
- PPFIBP1 (PPFIB scaffold protein 1)
- LPP (LIM domain containing preferred translocation partner in lipoma)
- HSPA5 (heat shock protein family A (Hsp70) member 5)
- PHLDA1 (pleckstrin homology like domain family A member 1)
- HPGD (15-hydroxyprostaglandin dehydrogenase)
- EEF2 (eukaryotic translation elongation factor 2)
- RPL32 (ribosomal protein L32)
- ITPKC (inositol-trisphosphate 3-kinase C)
- PATJ (PATJ crumbs cell polarity complex component)
- CTDSPL (CTD small phosphatase like)
- DOCK5 (dedicator of cytokinesis 5)
- PABPC1 (poly(A) binding protein cytoplasmic 1)
- PERP (p53 apoptosis effector related to PMP22)
- TBC1D5 (TBC1 domain family member 5)
- ITGA2 (integrin subunit alpha 2)
- CMSS1 (cms1 ribosomal small subunit homolog)
- TPT1 (tumor protein, translationally-controlled 1)
- SLCO1B3 (solute carrier organic anion transporter family member 1B3)
- RPS19 (ribosomal protein S19)
- ANK3 (ankyrin 3)
- RPL23 (ribosomal protein L23)
- SKAP1 (src kinase associated phosphoprotein 1)
- S100A10 (S100 calcium binding protein A10)
- TPM4 (tropomyosin 4)
- CDK13 (cyclin dependent kinase 13)
- RPL12 (ribosomal protein L12)
- JMJD1C (jumonji domain containing 1C)
- PRKDC (protein kinase, DNA-activated, catalytic subunit)
- CCND1 (cyclin D1)
- MT2A (metallothionein 2A)
- RALGPS2 (Ral GEF with PH domain and SH3 binding motif 2)
- TEAD1 (TEA domain transcription factor 1)
- MTHFD1L (methylenetetrahydrofolate dehydrogenase (NADP+ dependent) 1 like)
- ADGRA3 (adhesion G protein-coupled receptor A3)
- MAML3 (mastermind like transcriptional coactivator 3)
- ATXN1 (ataxin 1)
- USP34 (ubiquitin specific peptidase 34)
- FLOT1 (flotillin 1)
- LAMC2 (laminin subunit gamma 2)
- DIAPH2 (diaphanous related formin 2)
- PDE4D (phosphodiesterase 4D)
- PDLIM5 (PDZ and LIM domain 5)
- TENM3 (teneurin transmembrane protein 3)
- ARID1B (AT-rich interaction domain 1B)
- LAMA4 (laminin subunit alpha 4)
- ACTN4 (actinin alpha 4)
- ITFG1 (integrin alpha FG-GAP repeat containing 1)
- TCF12 (transcription factor 12)
- KLF5 (KLF transcription factor 5)
- KRT18 (keratin 18)
- NFE2L2 (NFE2 like bZIP transcription factor 2)
- ACTG1 (actin gamma 1)
- DEK (DEK proto-oncogene)
- PARD3B (par-3 family cell polarity regulator beta)
- ZBTB7C (zinc finger and BTB domain containing 7C)
- PPP3CA (protein phosphatase 3 catalytic subunit alpha)
- RPS4X (ribosomal protein S4 X-linked)
- DENND1A (DENN domain containing 1A)

Gene set: Ixazomib citrate_SW48
Ixazomib citrate perturbation in SW48 cell line (Tahoe Therapeutics)
